CPD002 PC3 24H-calcipotriene-10.0
Homo sapiens, Enrichr library LINCS L1000 Chem Pert

Set type: genes differentially expressed after treatment with a drug or compound
Resource: https://clue.io/

Up-regulated or higher (84):
- ACOX1 (acyl-CoA oxidase 1)
- ADD3 (adducin 3)
- ADH5 (alcohol dehydrogenase 5 (class III), chi polypeptide)
- AKT1 (AKT serine/threonine kinase 1)
- ALDH1L1 (aldehyde dehydrogenase 1 family member L1)
- ANGEL2 (angel homolog 2)
- ANK2 (ankyrin 2)
- APLNR (apelin receptor)
- ARHGAP19 (Rho GTPase activating protein 19)
- ARHGAP22 (Rho GTPase activating protein 22)
- ATP2B1 (ATPase plasma membrane Ca2+ transporting 1)
- ATP6V0A1 (ATPase H+ transporting V0 subunit a1)
- ATP9A (ATPase phospholipid transporting 9A)
- ATXN2L (ataxin 2 like)
- BBIP1 (BBSome interacting protein 1)
- BICD2 (BICD cargo adaptor 2)
- C1QA (complement C1q A chain)
- C1QB (complement C1q B chain)
- CBLL1 (Cbl proto-oncogene like 1)
- CCND1 (cyclin D1)
- CCND2 (cyclin D2)
- CD55 (CD55 molecule (Cromer blood group))
- CDC25B (cell division cycle 25B)
- CDK6 (cyclin dependent kinase 6)
- CDKN2D (cyclin dependent kinase inhibitor 2D)
- CEP104 (centrosomal protein 104)
- CEP170 (centrosomal protein 170)
- CEP68 (centrosomal protein 68)
- CEP72 (centrosomal protein 72)
- CLU (clusterin)
- CYBB (cytochrome b-245 beta chain)
- DAPK1 (death associated protein kinase 1)
- DST (dystonin)
- DYRK2 (dual specificity tyrosine phosphorylation regulated kinase 2)
- EID1 (EP300 interacting inhibitor of differentiation 1)
- EN2 (engrailed homeobox 2)
- ENSA (endosulfine alpha)
- ETV2 (ETS variant transcription factor 2)
- GADD45B (growth arrest and DNA damage inducible beta)
- GLI2 (GLI family zinc finger 2)
- HNRNPH3 (heterogeneous nuclear ribonucleoprotein H3)
- HUNK (hormonally up-regulated Neu-associated kinase)
- IDH3A (isocitrate dehydrogenase (NAD(+)) 3 catalytic subunit alpha)
- IDUA (alpha-L-iduronidase)
- IGF2BP2 (insulin like growth factor 2 mRNA binding protein 2)
- IGF2R (insulin like growth factor 2 receptor)
- IGFALS (insulin like growth factor binding protein acid labile subunit)
- IL16 (interleukin 16)
- ITGA2B (integrin subunit alpha 2b)
- KCNQ2 (potassium voltage-gated channel subfamily Q member 2)
- KIAA0509
- LONP2 (lon peptidase 2, peroxisomal)
- MIA2 (MIA SH3 domain ER export factor 2)
- MSX1 (msh homeobox 1)
- MYO1F (myosin IF)
- NNT (nicotinamide nucleotide transhydrogenase)
- NOS3 (nitric oxide synthase 3)
- NOSIP (nitric oxide synthase interacting protein)
- NPEPL1 (aminopeptidase like 1)
- NPHP4 (nephrocystin 4)
- NPM1 (nucleophosmin 1)
- P2RY14 (purinergic receptor P2Y14)
- P2RY2 (purinergic receptor P2Y2)
- PKLR (pyruvate kinase L/R)
- PLPBP (pyridoxal phosphate binding protein)
- PPP1R14B (protein phosphatase 1 regulatory inhibitor subunit 14B)
- PRR14 (proline rich 14)
- PRR16 (proline rich 16)
- PTK2B (protein tyrosine kinase 2 beta)
- RBCK1 (RANBP2-type and C3HC4-type zinc finger containing 1)
- REEP4 (receptor accessory protein 4)
- RPA1 (replication protein A1)
- RPS16 (ribosomal protein S16)
- RREB1 (ras responsive element binding protein 1)
- RSU1 (Ras suppressor protein 1)
- RTN3 (reticulon 3)
- SOX11 (SRY-box transcription factor 11)
- SPINK2 (serine peptidase inhibitor Kazal type 2)
- TEX41 (testis expressed 41)
- TNFAIP8 (TNF alpha induced protein 8)
- ULBP1 (UL16 binding protein 1)
- WASHC3 (WASH complex subunit 3)
- WNT7A (Wnt family member 7A)
- WSB2 (WD repeat and SOCS box containing 2)

Down-regulated or lower (32):
ADRB3, AKR1C1, APC2, ARHGAP15, BID, BPESC1, BTC, BUB1, CASP6, CD84, CDK10, CEP135, CEP83, CNOT4, CROCC, DIP2A, DSP, ECEL1, EED, EIF5B, ELK4, ESS2, FLOT1, GAPDH, GPR88,
JADE2, MRPL19, NUP188, PRUNE1, RFX5, SHC1, SKIC2
